Gene list: GPR148 knockdown 96h A549
Species: Homo sapiens
Database: Enrichr library L1000 Kinase and GPCR Perturbations
Set type: genes differentially expressed after knockdown, knockout, mutation or overexpression of the named gene
Resource: https://clue.io/

Up-regulated or higher (300):
ABCD2, ACSL6, ADAM18, ADAM5, ADCY10, ADGB, ADGRB3, AGBL3, AGT, AKAP4, AKIRIN2-AS1, AMELX, ANKRD40CL, ANKRD7, ANP32A-IT1, ASMT, ATP12A, ATP1B4, ATP2B3, ATP4B, ATRN, BAIAP2, BCL2L2, BTF3P11, BTK,
C5AR2, CABP1, CADM3, CBLIF, CCAR2, CCT8L2, CD84, CDC14A, CDKL5, CDY1, CFAP68, CHD2, CHP2, CHRNB3, CNKSR2, CNR2, COPA, CRACDL, CRYBA4, CT62, CTAGE1, CYLC1, CYLC2, CYP19A1, CYP7A1,
DCC, DCLK2, DEF6, DIAPH2-AS1, DNAJC28, DOT1L, DRD3, DRD5, DTNA, EFNA2, EFNB1, EIF5A2, ELAC1, EPHA5, ERC2-IT1, EXD3, F2RL2, F2RL3, FAM13C, FAM149B1, FAM182B, FBXL8, FBXO4, FBXW10B, FCGR1A,
FDPS, FER1L4, FETUB, FFAR3, FGF21, FGF8, FMO5, FOLH1, FOLH1B, FOXD3, GALR2, GDPD2, GFRA2, GJA9, GLRA1, GLRA3, GLRX, GLYR1, GOLGA5, GPR135, GPR32, GPR85, GRIA3, GRIK2, GRTP1,
GSC2, GTPBP10, GUCY2D, GYPE, H2BC11, H2BC15, H4C6, H6PD, HCRTR1, HECW1, HEXA-AS1, HHIPL2, HNRNPK, HOXA2, HOXD12, HUWE1, IDUA, IFNA10, IFNA2, IGHV5-78, IGLV6-57, IL17A, IL33R, IMPG2, ITGAL,
ITGB1, JPH3, KCNH1, KCNH6, KIAA0087, KIAA1654, KIR3DL3, KLF8, KLHL1, KNL1, KRTAP4-7, LAMB4, LATS1, LBX1, LINC00837, LINC01711, LLPH, LOC100130331, LOC100131298, LOC100287590, LRIT1, LRRN2, LTC4S, LUC7L2, LY6G6E,
MAGEB4, MAPK11, MBTD1, MC3R, MC5R, MCF2, MCF2L2, MCTP1, MRPS18C, MS4A2, MSH4, MUS81, MYCNOS, MYCT1, MYEF2, MYL12A, MYL9, MYO7B, NACA2, NDUFAF5, NIN, NMUR1, NPEPL1, NPHP1, NPY2R,
NR5A2, NTN3, NXF2, OLAH, OMP, OPRM1, OR10C1, OR2J2, OR7C1, OR7E24, OTUD7B, PAGR1, PAX3, PCDH11X, PCDHA2, PCYT1B, PDE6C, PER1, PFDN6, PIK3C2A, PIK3R4, PIP4K2B, PKD1, PNLIPRP2, POM121L9P,
POU1F1, POU4F3, PPARA, PPP1R3A, PPP4R4, PRAMEF11, PRM2, PSG1, PSG7, PSMD4, PTGFR, PTH, PTMS, PTPN11, RAD51B, RAG2, RARB, RARS2, RECQL5, REEP1, REM1, RFC1, RHO, RNF185, RNF32,
ROS1, RPA4, RPL13, RPL7, RPS2P45, RPS6, RREB1, RRN3P1, RXFP3, SETDB1, SHH, SIGLEC8, SIX5, SLC25A30, SLC25A31, SLC30A10, SLC4A10, SLC6A2, SLIT1, SMAD5-AS1, SMIM2, SOX14, SOX30, SP3P, SPACA1,
SPATA31C2, SPATA31F2P, SPICE1, SPRYD7, SSTR5, ST8SIA3, STIP1, SYF2, TAAR3P, TAS2R9, TBR1, TCL6, TEF, TEP1, TEX12, TEX41, THRA, TIGD6, TLL2, TMEM53, TMEM74B, TNP2, TONSL, TRAF3IP3, TRGV5,
TRPC3, TRPC5, TTC22, TUSC3, TXNIP, UBE3A, USP7, UTS2, VENTXP1, VPS50, WSCD2, XYLB, ZBTB1, ZBTB33, ZCCHC4, ZFYVE9, ZIC4, ZNF205-AS1, ZNF254, ZNF355P, ZNF471, ZNF480, ZNF711, ZNF747, ZNF80

Down-regulated or lower (300):
ADGRE3, MPP2, LRRC36, CEP192, GYPB, MCPH1, AGBL2, AGPAT2, POLDIP2, LARP6, CTIF, DCAF17, RPS3, EPB41L2, NKAIN1, EEF2KMT, ZNF331, KIR2DL5A, SDHB, ZNF3, GPR107, PHF20, BTRC, UTP14C, RRP8,
IFNAR2, LLGL2, CXCR1, TFB1M, DCLRE1A, THAP12, PIAS2, YBX3, SLC22A7, DOP1A, HTR6, TBCA, TIMM10B, WDR4, VPS13D, ANTXR1, NR1D2, TTC12, SLC35C1, ZWINT, ETV1, TRAF3, IL21, SMCHD1, S100PBP,
CPT2, MATR3, CAMKMT, PECR, FANCC, LILRA1, CENPF, RGN, ZBTB48, CASP8AP2, AMIGO2, CCNB1IP1, LIN7C, OR5I1, UNC45A, NCKIPSD, SLC8B1, CDK6, HSD17B11, C14orf93, HTR1D, GID4, WAPL, VPS8, ZNF24,
LIG3, C6orf47, TTLL5, API5, RELA, HACL2, PPRC1, USP15, RNF138, MTUS2, CEP131, RFC5, BAZ2B, OSBPL10, LRRC61, RPL11, ASTE1, MATN1, BEGAIN, LSM5, MED31, TGDS, PLSCR3, PRKCD, MAP3K12,
TRIM58, DMXL1, CD2, ALDH6A1, HSPA1L, BTN1A1, TK2, FAXDC2, SHMT1, FKBP4, TEX2, HYDIN, CYTH1, SP1, SMAD9, UQCR10, WWP2, TEAD4, TYMS, SLC20A2, AKAP7, PAN2, SPTLC1, ARMH3, TADA2A,
FKTN, RBMS3, RFX2, OTUD3, TMEM140, HS3ST3B1, MSANTD2, RETREG1, STAT3, SPATA20, KPNA1, FUT3, TOP3A, ZNF37BP, CD5, ERCC5, CROT, RAB3D, CYP2A13, FAM149A, HTR3A, PML, NIPBL, PLK4, MAP3K19,
UBXN2B, RIC8B, ZNF142, PPIH, SOCS7, NASP, STOML1, UBE2D2, TTC23, PLA2G3, AGO1, EED, WDTC1, ZNF76, ACAA2, SPAG5, ETV7, MIS18A, CLCN6, ARHGEF28, PIMREG, ASXL2, RMI1, CSTPP1, PYCR3,
KHK, DDX19A, POLG, LSM6, MSH3, CDH7, MYOD1, NUDT1, TRAIP, FANCG, SDHA, PSPN, ATMIN, PCSK6, SORT1, ACTL7A, DKKL1, ZFP64, WWOX, CRLF3, ZNF592, DCTN4, ZNF197, BTBD7, SFI1,
CEP250, OPTN, RPL22, PHACTR4, SUZ12, DGKD, CYP1A2, PRSS53, CDKL2, DDAH1, PHLDB1, BBS7, GSTCD, CFAP70, MLYCD, AIMP2, WHRN, CTF1, USP36, PRDM5, IFT56, JPT2, EDC4, CST8, KDELR3,
AGO3, CEPT1, CRYGB, RAD54L, DPF1, ACADL, CAPN15, LANCL1, ITGB8, PCMT1, SLC7A5, SLC27A5, SMPD1, PPIEL, MEGF6, RBM38, GLRX3, DNAJC16, TCF12, FSTL4, SKP1, TRIM44, ZFYVE16, TADA3, COX10,
SEC22B, KAZALD1, DOLK, TROAP, TMEM209, DMTN, GCGR, TIMM9, ENOSF1, MGA, POGLUT2, KANK1, MPP3, KCND1, CEP43, CCDC134, MAPK9, NOX5, THUMPD2, CROCC, PHTF2, GGTLC2, PPP2R2D, TACC1, TMEM39B,
MPIG6B, IFIT5, RUFY3, C2orf42, KRT7, GFPT1, C1orf105, SLC6A6, IGF1R, KATNB1, NEUROD4, HUS1, LRRC8E, UGT8, INA, CDCA8, ULK4, CC2D2B, RITA1, KCNK7, RMND5B, DYM, PHB2, SEMA4G, PLXNB2
